# ALDH3A1

Organism: Homo sapiens
Source: Harmonizome dataset LINCS L1000 CMAP CRISPR Knockout Consensus Signatures
Set type: gene perturbation
Association: gene-gene associations by differential expression of gene A following perturbation of gene B
Measurement: gene expression by L1000 assay

aldehyde dehydrogenase 3 family, member A1. Aldehyde dehydrogenases oxidize various aldehydes to the corresponding acids. They are involved in the detoxification of alcohol-derived acetaldehyde and in the metabolism of corticosteroids, biogenic amines, neurotransmitters, and lipid peroxidation. The enzyme encoded by this gene forms a cytoplasmic homodimer that preferentially oxidizes aromatic and medium-chain (6 carbons or more) saturated and unsaturated aldehyde substrates. It is thought to promote resistance to UV and 4-hydroxy-2-nonenal-induced oxidative damage in the cornea. The gene is located within the Smith-Magenis syndrome region on chromosome 17. Multiple alternatively spliced variants, encoding the same protein, have been identified. [provided by RefSeq, Sep 2008] (NCBI Entrez Gene Database, 218)

Increased expression (250):
SELL, S100A9, CSTA, FIS1, S100A8, S100A7, PRPF4, MAL, GCA, DCK, DEFB1, CA2, KLK10, BCL2A1, CARMIL1, LGALS13, CXCL12, S100A12, ANXA1, EIF5A, AK4, SLC5A6, FYB1, HBB, MNDA,
DOK5, PI3, KLK6, PLPBP, LST1, GSTO1, CHI3L1, GOLT1B, CD52, PAK1, LTF, DCXR, MAT2B, GPX1, ADD3, THBS2, NQO1, FAR2, STEAP1, IFRD2, SET, PITX3, NDC1, TIMM9, DDX11,
PECR, TNFAIP6, SPRR3, CFI, CLDN10, KLK7, FABP7, RGS4, RIPOR2, EVI2A, PADI2, POLR2I, POLE3, MRPS33, CNIH1, ALDH5A1, COL10A1, CD59, CDC42, EIF3I, OPHN1, NRN1, B3GNT2, MYO1C, CSGALNACT1,
PLP1, CTSS, ABHD10, PFDN5, SSR1, COX6B1, KLK8, GPI, RHCG, TSPAN6, DYRK4, BHLHE41, MPO, CEMIP, IL15, SKIC8, EIF4EBP1, CLNS1A, LCN2, BANK1, FHIT, KRT13, GYPC, LTA4H, ACAT2,
AP1S2, RGS10, LYRM4, CHEK2, ANXA3, EXOC5, ID4, PLSCR1, TMEM14B, SELENOT, MRS2, TRIM38, HSBP1, RCAN1, BAMBI, CNN2, PDE4B, BBOX1, MACIR, HAL, COPS7A, RPP40, ZFAND1, EPAS1, C1orf54,
IFITM2, RFC2, NQO2, DNTT, RPA3, CPVL, GEMIN2, ACP1, CKS2, ATP6V1D, FABP5, TMEM38B, NHP2, PPP2R3C, MRPS7, CETN2, ITGB3, STOM, SPON1, LSM1, SERPINB9, NUP37, SNRPD2, RPL26L1, DMAC2L,
POLE2, PTBP3, ADI1, CLDN8, AZIN1, DHRS3, CLEC11A, GGH, MCUB, EAPP, PRKCH, TARP, GIMAP4, RARRES1, BMAL2, HMGA1, CHEK1, APOL2, NDUFB1, GATM, MS4A3, PAH, SLIRP, UCHL1, CEL,
DHCR7, EIF5, SERPINB4, ASH2L, CMPK1, RSL24D1, CCK, SELENOW, PHLDA1, NDUFB5, EIF2S1, AK5, SORD, WDR43, AHCY, APOO, SLC1A1, IL1RN, RPL14, SLC15A2, ALDH3B2, MRPL39, NEBL, ATRAID, IFT52,
ADO, RCN2, DAZAP2, PSMC3, AKAP12, RPP30, RWDD2B, COPS2, COX7B, ARHGAP15, PDZK1IP1, CCNA2, ZNHIT3, MRPS11, LY86, EREG, KRCC1, RPL36, MSMO1, MYBL2, PSMA6, AQP9, TXNL1, CGRRF1, MRPL19,
PLGRKT, RAD54B, MMP8, FOXG1, MAD2L1, ATP5PD, BIRC5, LY6D, PMP2, CD200, CD48, LSM3, TSPAN31, MLF1, TLR4, RFC3, GEMIN6, PPIF, PNO1, SERPINE2, TMEM33, COMMD10, BCL11A, NUDT21, ERGIC3

Decreased expression (249):
COL4A5, TGFBI, APOD, HS2ST1, GNA11, VEGFA, PMP22, RHOBTB3, COL4A6, AKR1C2, DES, HERPUD1, AKR1C1, IRS1, ACTC1, BCHE, SLC38A1, AMIGO2, COL15A1, ACTG2, FNDC3B, SNX7, AQP3, ABCC3, SCUBE2,
RTN2, MAOA, HSPB1, PAEP, MAN2A1, ADGRF5, KANK2, RBPMS, SPRED2, SPINK1, NAV2, LAMB1, A2M, ABCG1, PLAAT3, ADCY9, AGR2, PEG10, ACADVL, MAF, TNNC2, ZZEF1, PAFAH1B1, SSBP2, LPCAT1,
TGFBR3, ACTA1, IGF2R, CREB3L2, POU2AF1, CKM, MAPK8IP3, MGLL, ABAT, CXCL14, TENM3, CADM1, IGFBP5, KLC1, DKFZP586I1420, SMTN, SMARCC2, RRBP1, TNNI2, MFAP4, OSR2, RGS16, NBPF10, ANKRD11, SDC3,
PXN, KCNK3, KIF5B, NFATC3, PDLIM3, WASL, QPRT, DST, TTN, CDK5RAP3, MAGEA3, GNAS, SETBP1, OSBPL10, TBX3, PDPK1, GOLIM4, SLIT2, DUSP5, PTP4A3, MGP, KLHL41, PTN, BRD4, AGAP1,
PHACTR2, PTCH1, LIMCH1, ATP2A2, PLCB3, FZD2, ZDHHC11, MYH11, REEP1, SPRY1, SLC29A1, PLXND1, CHKB, MICAL1, TRIO, C1QB, SLC24A3, TACC2, FBLN1, TMEM131, JCHAIN, SNAI2, AP3D1, PLXNA2, ARHGEF40,
STAB1, PLPP1, DDAH1, NXN, CTSL, HSPB8, RBPJ, AKAP8L, LAMA5, DYNC1LI2, TGM2, CHD4, ASS1, CCND2, MID1, AMDHD2, STK26, ABCA2, GAREM1, RCAN2, SDHAP1, CTSA, NPC1, ZNF638, LTBP4,
DMPK, NOTCH2NLA, LSS, DNMT1, NRCAM, SPEN, TBL1X, PDGFRA, EIF5B, LPP, C1QA, PLA2G2A, HIP1R, TCF4, REV3L, TFF3, ITGB1, FLNC, TXNRD1, TNFRSF17, TSPAN12, DLK1, INPPL1, IGHMBP2, CBX1,
TENT4A, FRZB, CD163, BTG1, SYNM, ST6GAL1, RALGDS, ELAC2, TPD52, GSE1, ABCC10, PLXNA1, RABEP2, DEGS1, USP47, ARHGAP17, REC8, NCOR2, DMBT1, KRAS, PKD1, EIF2AK3, CAMKK2, MBNL2, ADAM9,
EFNB2, DNAJC12, COL9A2, MYH3, ENO3, PDZRN3, LGALS1, ABL1, SIK1, CEMIP2, SFTPC, GRIA2, FBLN2, MNT, DDR2, ADCY1, SRRM2, CHD9, FN1, MIR22HG, RNPS1, MICALL2, GSDME, MAN1C1, DPT,
FOXF1, EML3, SCPEP1, PCP4, SPOCK1, CPB1, ARHGEF7, VPS13B, CHGB, PYGL, SAFB2, TULP4, CLASP1, CLCN7, HMOX1, STAG2, PGGHG, SEPTIN10, PAPSS1, XIC, NCOA3, FKBP11, PRKAR1A, SPON2

Link: https://ncbi.nlm.nih.gov/gene/218
